# PRC2 Deficiency Up-Regulated Genes At 3 Mon PMID27526204

Organism: Homo sapiens
Source: Enrichr library HDSigDB Human 2021
Set type: gene signatures collected for Huntington's disease research
Resource: https://www.hdinhd.org/

Genes (52):
- ALDH1A1 (aldehyde dehydrogenase 1 family member A1)
- ALDH1A2 (aldehyde dehydrogenase 1 family member A2)
- AMN (amnion associated transmembrane protein)
- ASB4 (ankyrin repeat and SOCS box containing 4)
- BARX1 (BARX homeobox 1)
- BNC2 (basonuclin zinc finger protein 2)
- CALCR (calcitonin receptor)
- CCND1 (cyclin D1)
- CD44 (CD44 molecule (IN blood group))
- CDC50B (cell division cycle 50 P4-ATPase accessory subunit B)
- CDHR1 (cadherin related family member 1)
- CDKN2A (cyclin dependent kinase inhibitor 2A)
- CNMD (chondromodulin)
- COX6B2 (cytochrome c oxidase subunit 6B2)
- DMRT3 (doublesex and mab-3 related transcription factor 3)
- DSP (desmoplakin)
- FOXD1 (forkhead box D1)
- FST (follistatin)
- GATA3 (GATA binding protein 3)
- GPR101 (G protein-coupled receptor 101)
- HACD4 (3-hydroxyacyl-CoA dehydratase 4)
- HOXC4 (homeobox C4)
- HOXC8 (homeobox C8)
- HOXD8 (homeobox D8)
- INSYN2B (inhibitory synaptic factor family member 2B)
- IRX2 (iroquois homeobox 2)
- IRX3 (iroquois homeobox 3)
- IRX5 (iroquois homeobox 5)
- LGALS3 (galectin 3)
- LYPD1 (LY6/PLAUR domain containing 1)
- NKX6-1 (NK6 homeobox 1)
- ONECUT2 (one cut homeobox 2)
- OTOF (otoferlin)
- PITX2 (paired like homeodomain 2)
- PNMT (phenylethanolamine N-methyltransferase)
- POU4F1 (POU class 4 homeobox 1)
- POU4F2 (POU class 4 homeobox 2)
- PYGL (glycogen phosphorylase L)
- RIPK4 (receptor interacting serine/threonine kinase 4)
- RUNX3 (RUNX family transcription factor 3)
- S100A10 (S100 calcium binding protein A10)
- SCARF2 (scavenger receptor class F member 2)
- SFMBT2 (Scm like with four mbt domains 2)
- SIX6 (SIX homeobox 6)
- SKOR1 (SKI family transcriptional corepressor 1)
- SPP1 (secreted phosphoprotein 1)
- TAL1 (TAL bHLH transcription factor 1, erythroid differentiation factor)
- TBX2 (T-box transcription factor 2)
- TFAP2C (transcription factor AP-2 gamma)
- TWIST1 (twist family bHLH transcription factor 1)
- VGLL2 (vestigial like family member 2)
- WT1 (WT1 transcription factor)

Study: PMID:27526204
